CPC020 PC3 24H-albendazole-10.0
Homo sapiens, Enrichr library LINCS L1000 Chem Pert

Set type: genes differentially expressed after treatment with a drug or compound
Resource: https://clue.io/

Up-regulated or higher (32):
ALDH6A1, ARHGAP15, ARMCX6, ATP6V0C, BAIAP2, BCR, CASP10, CHD7, CIB2, CLDN7, CORO1A, CRLF2, CROCC, DFFA, DOCK9, DSP, EIF4ENIF1, ELK4, EMC7, FHL1, GPRASP3, NR3C2, NTRK2, OXCT1, PDE4DIP,
PHKB, RPN1, SYK, TGFB2, UTP25, WDR26, ZNF512B

Down-regulated or lower (50):
- AASS (aminoadipate-semialdehyde synthase)
- ACOX1 (acyl-CoA oxidase 1)
- ACTB (actin beta)
- AMD1 (adenosylmethionine decarboxylase 1)
- ANK1 (ankyrin 1)
- ANKRD12 (ankyrin repeat domain 12)
- ANO10 (anoctamin 10)
- AXIN1 (axin 1)
- BBLN (bublin coiled coil protein)
- BCL6 (BCL6 transcription repressor)
- CA4 (carbonic anhydrase 4)
- CAPRIN1 (cell cycle associated protein 1)
- CCT8 (chaperonin containing TCP1 subunit 8)
- CD81 (CD81 molecule)
- CDKL3 (cyclin dependent kinase like 3)
- CDKN1A (cyclin dependent kinase inhibitor 1A)
- CEP76 (centrosomal protein 76)
- CES3 (carboxylesterase 3)
- CLN3 (CLN3 lysosomal/endosomal transmembrane protein, battenin)
- CNOT4 (CCR4-NOT transcription complex subunit 4)
- COLGALT2 (collagen beta(1-O)galactosyltransferase 2)
- COPS7B (COP9 signalosome subunit 7B)
- CPD (carboxypeptidase D)
- CTNNAL1 (catenin alpha like 1)
- CYLC1 (cylicin 1)
- DUSP3 (dual specificity phosphatase 3)
- EP300 (EP300 lysine acetyltransferase)
- FERMT2 (FERM domain containing kindlin 2)
- FLJ42627 (uncharacterized LOC645644)
- FOLH1 (folate hydrolase 1)
- HDAC6 (histone deacetylase 6)
- HHLA1 (HHLA1 neighbor of OC90)
- HSPH1 (heat shock protein family H (Hsp110) member 1)
- IQGAP1 (IQ motif containing GTPase activating protein 1)
- JMJD7 (jumonji domain containing 7)
- KIAA0509
- KIAA0894
- MAPKAPK2 (MAPK activated protein kinase 2)
- MVB12B (multivesicular body subunit 12B)
- MYL9 (myosin light chain 9)
- NPAS2 (neuronal PAS domain protein 2)
- PLCE1 (phospholipase C epsilon 1)
- PRPF40A (pre-mRNA processing factor 40A)
- SYNRG (synergin gamma)
- TACC2 (transforming acidic coiled-coil containing protein 2)
- TAF6 (TATA-box binding protein associated factor 6)
- TAPBPL (TAP binding protein like)
- TM9SF1 (transmembrane 9 superfamily member 1)
- TM9SF3 (transmembrane 9 superfamily member 3)
- URI1 (URI1 prefoldin like chaperone)
